Set: Gefitinib_LS 180
Species: Homo sapiens
Database: Harmonizome dataset Tahoe Therapeutics Tahoe 100M Perturbation Atlas
Description: Gefitinib perturbation in LS 180 cell line (Tahoe Therapeutics)
Set type: drug perturbation
Association: gene-drug perturbation associations by differential expression of gene following drug perturbation
Measurement: gene expression by RNA-seq

Increased expression (100):
- MUC6 (mucin 6, oligomeric mucus/gel-forming (gene/pseudogene))
- LMO7 (LIM domain 7)
- TXNIP (thioredoxin interacting protein)
- EZR (ezrin)
- P4HA1 (prolyl 4-hydroxylase subunit alpha 1)
- VEGFA (vascular endothelial growth factor A)
- ITGA6 (integrin subunit alpha 6)
- LDHA (lactate dehydrogenase A)
- FAM13A (family with sequence similarity 13 member A)
- DSPP (dentin sialophosphoprotein)
- FAT1 (FAT atypical cadherin 1)
- SPTBN1 (spectrin beta, non-erythrocytic 1)
- ANXA1 (annexin A1)
- EREG (epiregulin)
- EPS8 (EGFR pathway substrate 8, signaling adaptor)
- EMP1 (epithelial membrane protein 1)
- GOLGA4 (golgin A4)
- FHIP1A (FHF complex subunit HOOK interacting protein 1A)
- BAIAP2L1 (BAR/IMD domain containing adaptor protein 2 like 1)
- FTH1 (ferritin heavy chain 1)
- KMT2E (lysine methyltransferase 2E (inactive))
- HSP90AB1 (heat shock protein 90 alpha family class B member 1)
- MED13 (mediator complex subunit 13)
- RBPJ (recombination signal binding protein for immunoglobulin kappa J region)
- RNF145 (ring finger protein 145)
- GAREM1 (GRB2 associated regulator of MAPK1 subtype 1)
- FOS (Fos proto-oncogene, AP-1 transcription factor subunit)
- LOC102724023 (glutamine amidotransferase class 1 domain containing 3B)
- MYO1E (myosin IE)
- TNFRSF10B (TNF receptor superfamily member 10b)
- NDRG1 (N-myc downstream regulated 1)
- ESYT2 (extended synaptotagmin 2)
- SEC31A (SEC31 homolog A, COPII component)
- PTMA (prothymosin alpha)
- PABPC1 (poly(A) binding protein cytoplasmic 1)
- ANKRD11 (ankyrin repeat domain 11)
- WAC (WW domain containing adaptor with coiled-coil)
- CNOT1 (CCR4-NOT transcription complex subunit 1)
- MUC5AC (mucin 5AC, oligomeric mucus/gel-forming)
- WDR45B (WD repeat domain 45B)
- COPA (coat protein complex I subunit alpha)
- TNFRSF21 (TNF receptor superfamily member 21)
- AFF1 (ALF transcription elongation factor 1)
- IARS1 (isoleucyl-tRNA synthetase 1)
- OGA (O-GlcNAcase)
- ATP2B1 (ATPase plasma membrane Ca2+ transporting 1)
- ANXA2 (annexin A2)
- MMAB (metabolism of cobalamin associated B)
- MYO5B (myosin VB)
- UBA6 (ubiquitin like modifier activating enzyme 6)
- ETS2 (ETS proto-oncogene 2, transcription factor)
- TFG (trafficking from ER to golgi regulator)
- RAB3GAP1 (RAB3 GTPase activating protein catalytic subunit 1)
- NUP58 (nucleoporin 58)
- PPP2R2A (protein phosphatase 2 regulatory subunit Balpha)
- RBM39 (RNA binding motif protein 39)
- DSCAM (DS cell adhesion molecule)
- EEF2 (eukaryotic translation elongation factor 2)
- SETD5 (SET domain containing 5)
- KDM3A (lysine demethylase 3A)
- GFPT1 (glutamine--fructose-6-phosphate transaminase 1)
- NCOR1 (nuclear receptor corepressor 1)
- UGCG (UDP-glucose ceramide glucosyltransferase)
- ARIH1 (ariadne RBR E3 ubiquitin protein ligase 1)
- HSPA9 (heat shock protein family A (Hsp70) member 9)
- COG5 (component of oligomeric golgi complex 5)
- LIPH (lipase H)
- PPP1R15A (protein phosphatase 1 regulatory subunit 15A)
- NPM1 (nucleophosmin 1)
- PICALM (phosphatidylinositol binding clathrin assembly protein)
- DDIT4 (DNA damage inducible transcript 4)
- PARD3 (par-3 family cell polarity regulator)
- RPL3 (ribosomal protein L3)
- ZFAND3 (zinc finger AN1-type containing 3)
- USP6NL (USP6 N-terminal like)
- HUWE1 (HECT, UBA and WWE domain containing E3 ubiquitin protein ligase 1)
- TES (testin LIM domain protein)
- RAPGEF2 (Rap guanine nucleotide exchange factor 2)
- KDM6A (lysine demethylase 6A)
- MACF1 (microtubule actin crosslinking factor 1)
- FNBP1L (formin binding protein 1 like)
- PPP6R3 (protein phosphatase 6 regulatory subunit 3)
- ITPRID2 (ITPR interacting domain containing 2)
- PUM2 (pumilio RNA binding family member 2)
- ANKRD17 (ankyrin repeat domain 17)
- CD2AP (CD2 associated protein)
- LGR4 (leucine rich repeat containing G protein-coupled receptor 4)
- HELZ (helicase with zinc finger)
- NCKAP1 (NCK associated protein 1)
- TTC3 (tetratricopeptide repeat domain 3)
- KLF6 (KLF transcription factor 6)
- PSME4 (proteasome activator subunit 4)
- LAMA4 (laminin subunit alpha 4)
- RSRC2 (arginine and serine rich coiled-coil 2)
- NEDD9 (neural precursor cell expressed, developmentally down-regulated 9)
- VMP1 (vacuole membrane protein 1)
- RALGPS2 (Ral GEF with PH domain and SH3 binding motif 2)
- USP3 (ubiquitin specific peptidase 3)
- ATF3 (activating transcription factor 3)
- SPTAN1 (spectrin alpha, non-erythrocytic 1)

Decreased expression (100):
- TMSB10 (thymosin beta 10)
- GAPDH (glyceraldehyde-3-phosphate dehydrogenase)
- NPSR1 (neuropeptide S receptor 1)
- HSP90AA1 (heat shock protein 90 alpha family class A member 1)
- RPL35A (ribosomal protein L35a)
- RPLP1 (ribosomal protein lateral stalk subunit P1)
- RPS19 (ribosomal protein S19)
- CEMIP (cell migration inducing hyaluronidase 1)
- RPL23 (ribosomal protein L23)
- TNS4 (tensin 4)
- RPLP2 (ribosomal protein lateral stalk subunit P2)
- RPS6 (ribosomal protein S6)
- RPS8 (ribosomal protein S8)
- RPL34 (ribosomal protein L34)
- RPL36 (ribosomal protein L36)
- FTL (ferritin light chain)
- RPL12 (ribosomal protein L12)
- TPT1 (tumor protein, translationally-controlled 1)
- NALF1 (NALCN channel auxiliary factor 1)
- ONECUT3 (one cut homeobox 3)
- CADPS (calcium dependent secretion activator)
- FHIT (fragile histidine triad diadenosine triphosphatase)
- RPS24 (ribosomal protein S24)
- RPL9 (ribosomal protein L9)
- AHNAK (AHNAK nucleoprotein)
- CCND1 (cyclin D1)
- HMGB1 (high mobility group box 1)
- RPS29 (ribosomal protein S29)
- RPL32 (ribosomal protein L32)
- RPS21 (ribosomal protein S21)
- RPL31 (ribosomal protein L31)
- ACTG1 (actin gamma 1)
- PDE4D (phosphodiesterase 4D)
- ACTN4 (actinin alpha 4)
- RPL11 (ribosomal protein L11)
- RPL28 (ribosomal protein L28)
- RAD51B (RAD51 paralog B)
- ZBTB20 (zinc finger and BTB domain containing 20)
- S100A6 (S100 calcium binding protein A6)
- RPL35 (ribosomal protein L35)
- CD55 (CD55 molecule (Cromer blood group))
- IMMP2L (inner mitochondrial membrane peptidase subunit 2)
- RPL19 (ribosomal protein L19)
- POTEF (POTE ankyrin domain family member F)
- RPL27 (ribosomal protein L27)
- RPL17-C18orf32 (RPL17-C18orf32 readthrough)
- RPS25 (ribosomal protein S25)
- RPL37A (ribosomal protein L37a)
- AGR2 (anterior gradient 2, protein disulphide isomerase family member)
- RPLP0 (ribosomal protein lateral stalk subunit P0)
- RPS14 (ribosomal protein S14)
- RPL38 (ribosomal protein L38)
- TUBB4B (tubulin beta 4B class IVb)
- RPS16 (ribosomal protein S16)
- RPL5 (ribosomal protein L5)
- RPS23 (ribosomal protein S23)
- VDAC1 (voltage dependent anion channel 1)
- SMYD3 (SET and MYND domain containing 3)
- EIF5B (eukaryotic translation initiation factor 5B)
- RPL37 (ribosomal protein L37)
- IER3 (immediate early response 3)
- S100A10 (S100 calcium binding protein A10)
- PTPRR (protein tyrosine phosphatase receptor type R)
- S100P (S100 calcium binding protein P)
- LOC112694756 (uncharaterized LOC112694756)
- NFE2L2 (NFE2 like bZIP transcription factor 2)
- GMDS (GDP-mannose 4,6-dehydratase)
- RPS11 (ribosomal protein S11)
- COX4I1 (cytochrome c oxidase subunit 4I1)
- MT2A (metallothionein 2A)
- FOSL1 (FOS like 1, AP-1 transcription factor subunit)
- RPS20 (ribosomal protein S20)
- HSPD1 (heat shock protein family D (Hsp60) member 1)
- UQCRQ (ubiquinol-cytochrome c reductase complex III subunit VII)
- RPL36A (ribosomal protein L36a)
- NRXN3 (neurexin 3)
- ANTXR2 (ANTXR cell adhesion molecule 2)
- RPS15 (ribosomal protein S15)
- UBA52 (ubiquitin A-52 residue ribosomal protein fusion product 1)
- RPL30 (ribosomal protein L30)
- NAALADL2 (N-acetylated alpha-linked acidic dipeptidase like 2)
- VCL (vinculin)
- RPS4X (ribosomal protein S4 X-linked)
- ANK3 (ankyrin 3)
- PKP4 (plakophilin 4)
- RPS27 (ribosomal protein S27)
- RPL26 (ribosomal protein L26)
- RPS17 (ribosomal protein S17)
- CALM1 (calmodulin 1)
- SCD (stearoyl-CoA desaturase)
- RPS5 (ribosomal protein S5)
- VDR (vitamin D receptor)
- TMTC2 (transmembrane O-mannosyltransferase targeting cadherins 2)
- DCBLD2 (discoidin, CUB and LCCL domain containing 2)
- FAF1 (Fas associated factor 1)
- FRMD5 (FERM domain containing 5)
- DLGAP1 (DLG associated protein 1)
- MYL12B (myosin light chain 12B)
- UQCRB (ubiquinol-cytochrome c reductase binding protein)
- DEK (DEK proto-oncogene)
